Organism: Homo sapiens
Source: Enrichr library LINCS L1000 Chem Pert Consensus Sigs
Set type: genes differentially expressed after treatment with a drug or compound
Resource: https://maayanlab.cloud/sigcom-lincs/#/Download

Up-regulated or higher (244):
ADA, AGO2, AGT, AKAP8, ANO1, AQP3, ARHGDIA, ARHGDIB, ASCL1, ASRGL1, AXIN1, BAZ1A, BBOX1, BEX1, BGN, BHLHE41, BICD1, BOP1, BYSL, CA2, CAD, CALML3, CALML5, CAMK2N1, CCDC86,
CDC25A, CDH1, CDH2, CDK2, CDK5R1, CDSN, CHGB, CLEC11A, CLTB, COL3A1, CSTA, CTSG, CX3CL1, CXCL14, CXCL6, DCTPP1, DDX21, DDX39A, DDX42, DEFB1, DKC1, DLK1, DMD, DSG1, DSG3,
ELANE, ELOVL2, ESR1, F12, FABP7, FAR2, FASTKD5, FBL, FBXO11, FEN1, FERMT1, FHOD1, FJX1, FTSJ3, GAB2, GAL, GALNT6, GAS2, GINS2, GPM6B, GREB1, HAL, HEATR1, HHEX, HMG20B,
HNRNPAB, HOPX, HOXB6, HSPA12A, HSPA8, ICMT, ID2, IL1RAP, IL32, IMPDH2, IRAK1, KAZN, KBTBD11, KHDRBS3, KLK10, KLK11, KLK5, KLK6, KLK7, KLK8, KRT1, KRT14, KRT16, KRT17, KRT2,
KRT23, KRT5, KRT6A, KRT6B, LAMP5, LAPTM5, LAS1L, LCP2, LIG1, LMO2, LY6D, LYZ, MACF1, MAK16, MAOB, MAST4, MCM10, MCM2, MCM4, MCM5, MFNG, MMP9, MNDA, MPO, MT1E,
MT1F, MT1G, MT1H, MT1HL1, MT2A, MUC16, MYBPC1, MYC, NCK1, NES, NID1, NIP7, NME4, NNMT, NOLC1, NOP16, NOP2, NOP56, NPIPB3, NPY1R, NRIP3, NUP62, OXA1L, PALMD, PAXBP1,
PCLAF, PCSK1, PDZK1, PEG3, PFAS, PI3, PLAC8, PLAUR, PMP2, POLE2, POLG2, POLR1C, POLR3G, PPIF, PPP2R1B, PPRC1, PRMT1, PROM1, PSMC5, PSMD12, PTDSS1, PTPRE, PUDP, PUF60, PXDN,
RAPGEF5, RBP1, RET, RFWD3, RGS4, RGS5, RNASE2, RPL10, RPP40, RRS1, RUNX1, S100A14, S100A7, S100A9, SACS, SCG2, SCGB1D2, SCGB2A1, SCGB2A2, SELL, SERPINA1, SERPINB2, SERPINB3, SERPINB4, SFPQ,
SIAH2, SLC16A1, SLC27A2, SLC35G2, SLC39A14, SLC43A3, SLC5A6, SLC7A1, SMC1A, SNRPB, SPARCL1, SPINK2, SPINK5, SPRR1A, SPRR1B, SPRY1, SRM, ST3GAL6, STMN2, SUB1, TACSTD2, TAF1D, TCTA, TEX10, TEX2,
TFF1, TIMM13, TIPIN, TLR4, TMEM176B, TPM4, TRIM29, TSEN2, TSPAN7, TUBB, TUBB2A, TUBB2B, TYRP1, UCK2, VSNL1, WDR43, WDR7, WT1, XPO7

Down-regulated or lower (246):
TES, FBXL12, FOXF1, VEGFC, NBR1, PPP3CA, SQSTM1, PTGS2, COL9A2, DECR1, PLPP1, ATP1B1, RPS6KA5, NDNF, IDH1, SDC4, PHACTR2, SFTPC, CDK19, NUPR1, PIR, CD70, ADH1B, CSRP2, CYTH1,
LIMCH1, IL7R, PKIG, FIS1, GREM1, SRD5A1, DDX3Y, FOXO4, LITAF, CD40, ELN, ZBTB38, NME7, FZD2, INSIG1, FADS3, PLA2G4A, BBX, DEPTOR, GPNMB, ZNF12, CRISP3, MAP1LC3B, NQO1, HBP1,
PMP22, ORAI3, IDO1, S100A2, WASHC3, IGFBP5, ZHX2, ZSCAN18, KDM5B, AKR1C2, IFT27, CHMP5, TMEM259, TOB1, DYNLT1, RC3H2, KMO, PMM1, PPARG, SERPINE2, EFEMP1, LBH, TSC22D3, ZFP36L1, FBLN1,
PID1, PHTF2, BTG2, GDF15, CCPG1, SUPV3L1, COXFA4, PHYH, KCNJ15, ZBTB18, ALDH2, POLD4, TBL1X, SEMA3C, WSB1, CEACAM6, DNAJB2, CDKN1C, DPYSL2, TFPI2, GADD45A, BNIP3L, NPC1, GLRX, COL11A1,
BIN1, MN1, SFTPD, DNAL4, BASP1, TSPAN13, WNT5A, CBLB, PCK2, ADRB2, NR4A1, FOSB, WDTC1, TMT1A, IL1R1, CBY1, SLIT2, AIDA, CHIC2, SLC26A2, ALPL, LMO3, CYFIP2, ANXA4, NMRK1,
SLC38A1, FTH1, GGPS1, SPOCK1, ANKMY2, AMIGO2, AXL, STAT4, MDFIC, WIF1, ASAH1, KDM5D, CLEC10A, IGFBP6, MAOA, BET1, EIF1AY, BTG1, AUTS2, SFTPB, JCHAIN, G6PD, MX1, CIB1, AKR1B10,
KLF9, BLNK, GNG11, PTGDS, POR, CYP1B1, GALNT10, TXNIP, DDIT4, CCDC28A, NPTN, PDP1, EPHX1, IFI6, P4HA1, DIPK1A, PRKACB, KYNU, CCNG2, RPS4Y1, PAPSS2, STAP1, COLEC12, KLHDC2, CD38,
GEM, OSBPL10, MDK, LTBP3, MET, PSEN1, CCN2, APOBEC3G, TMEM134, HNRNPA0, NBPF10, KRCC1, YPEL5, IFT57, AKR1C1, DUSP1, VAMP8, TMEM260, SIX2, PTGER4, ZNF688, ABCC1, PIK3C3, TRIM2, TFPI,
TGFBI, TBC1D31, CDK14, GPX3, AKR1C3, GPR137B, NNAT, SLC7A11, DSE, FUCA1, EYA1, MSRB2, CLGN, EVI2A, AK1, TAX1BP3, TMEM106B, MLF1, NPC2, KLHL24, ARID4B, NOTCH2, PLXNB2, OPN3, ALCAM,
TMEM14B, IFI35, TGM2, SESN1, PIK3CA, TSPAN4, SCGB1A1, PPP2R5E, MAT2B, PENK, PLCB4, DMBT1, BAX, PBXIP1, MID1, IL6, AKR1B1, HMOX1, ATP2B1, GCLC, ID1

Gene list: LJH-685
